Organism: Homo sapiens
Source: CM4AI KOLF21J CRISPRi Gene Perturbation Atlas, Harmonizome

Up-regulated genes (208):
ADGRL2 AKAP8L AMER2 AMIGO3 ANGPTL5 ANKS4B APOL3 ARMC12 ARSF ASB17 ASB9 ATF6B AZGP1 BCAT1 BDKRB1 BRDT C10orf88 C20orf204 C5AR2 CAPG CATSPER3 CAV2 CC2D1A CCDC166 CCDC78
CCN3 CD6 CD80 CEBPA CFAP119 CH25H CLCA1 CLEC4A COL6A5 COXFA4L2 CPLX4 CRYBA1 CRYBB3 CRYGA CRYZ CSF2RA CTSF DEPDC5 DHRS2 DIO1 DOK2 DSPP DYNLT2 ECHDC2 EIF2S3B
EMP1 EPB42 EPHB3 F2RL3 F5 FCMR FGF16 FGF4 FHDC1 FIGLA FKBP1B FMO3 FPR1 GATA3 GFRAL GHRHR GJA3 GOLGA6B GOLGA8S GPAT2 GPR179 GREM1 H2BC1 H2BC17 H3C3
HAL HBA1 HERC5 HKDC1 HMGB4 HNF1B IL5RA IMPG2 ING3 KCNA5 KCNJ9 KIAA1958 KIF4A KLF13 KLHL31 KLK15 KLK3 KLLN LANCL3 LIMS3 LRRN4CL LTB LTB4R LUZP2 LY96
MACROD2 MB MEIS1 MERTK METTL3 MOB3B MORN5 MPO NANP NDNF NHLH1 NMUR2 NPC1L1 NPFF NUDT19 OPRL1 OR6B1 OR8D4 OR9A2 ORAI3 P2RX3 PCDHGA5 PCLAF PCSK5 PDE1B
PIAS1 PIP PLA2G12B PLCXD3 PLEK2 PPEF2 PPP1R14D PRB4 PRDM1 PRG2 PRICKLE4 PRR15L PRRX1 PRTN3 PTCRA RAB44 RBMXL3 RFX6 RGPD1 RNF39 RPL17 RPL26L1 RTL9 RTN4RL1 RUNX3
SCRT2 SEL1L2 SELP SF3A2 SIGLEC1 SLC22A12 SLC28A1 SLC35D3 SLC38A8 SLC6A1 SLC6A17 SLC6A18 SMIM28 SNX32 SPATA46 SPEGNB SPMIP1 SPMIP4 SPRR2D STRA8 SYNGR4 TAC4 TACR3 TBPL2 TCEA3
TCF21 TGM3 TLE6 TMEM132D TMEM151A TMPRSS11A TMPRSS11F TMPRSS13 TMPRSS7 TMTC1 TNIP3 TPPP TRAF2 TREML1 TRIM77 TRUB2 TSEN34 TSPAN8 TULP1 UBE2L5 UBQLNL USP26 VNN2 WBP2NL XKR7
ZAR1 ZCCHC12 ZDHHC13 ZIM2 ZNF17 ZNF514 ZNF625 ZNF705D

Silenced gene: SNX7
